# CRCGN015_MCF10A_48H:L18

Organism: Homo sapiens
Source: Harmonizome dataset Carcinogenome Chemical Perturbation Carcinogenicity Signatures
Set type: small molecule perturbation
Association: gene-small molecule perturbation associations by differential expression of gene following small molecule perturbation
Measurement: gene expression by L1000 assay

2,3-dibromo-1-propanol 11.2 um perturbation at 48 h in MCF10A (Carcinogenome)

Increased expression (1):
COQ8A

Decreased expression (9):
- COG7 (component of oligomeric golgi complex 7)
- EIF5 (eukaryotic translation initiation factor 5)
- BIRC2 (baculoviral IAP repeat containing 2)
- MT2A (metallothionein 2A)
- POLR3E (RNA polymerase III subunit E)
- ZNF611 (zinc finger protein 611)
- CSAD (cysteine sulfinic acid decarboxylase)
- KNOP1 (lysine rich nucleolar protein 1)
- UBFD1 (ubiquitin family domain containing 1)
